CRCGN016_MCF10A.WT.HP_24H:J08
Homo sapiens, Harmonizome dataset Carcinogenome Chemical Perturbation Carcinogenicity Signatures

isopropyl-n-(3-chloro?phenyl)carbamate 32.93 um perturbation at 24 h in MCF10A.WT.HP (Carcinogenome)

Set type: small molecule perturbation
Association: gene-small molecule perturbation associations by differential expression of gene following small molecule perturbation
Measurement: gene expression by L1000 assay

Increased expression (10):
- EAPP (E2F associated phosphoprotein)
- CXCR4 (C-X-C motif chemokine receptor 4)
- CCL2 (C-C motif chemokine ligand 2)
- VGLL4 (vestigial like family member 4)
- DENND2D (DENN domain containing 2D)
- GET1 (guided entry of tail-anchored proteins factor 1)
- SPTSSA (serine palmitoyltransferase small subunit A)
- SRP54 (signal recognition particle 54)
- RNMT (RNA guanine-7 methyltransferase)
- COMP (cartilage oligomeric matrix protein)

Decreased expression (18):
ARID4B, PUF60, NUP85, SLC35F2, GDF15, RPIA, ADH5, KRT14, S100A8, KCTD2, MRPS7, SCRIB, TMEM94, DIRAS2, HSD11B1, CDR2L, LLGL2, SLC52A2
